Organism: Homo sapiens
Source: Enrichr library RummaGEO DrugPerturbations 2025 (part 1 of 2)
Set type: genes differentially expressed after treatment with a drug or compound
Resource: https://rummageo.com/

Up-regulated or higher (1567):
A4GALT, ABAT, ABCA8, ABHD14B, ABHD3, ABHD4, ABI3BP, ABTB2, ACO1, ACSL1, ACTA2, ACTBL2, ACTR10, ACTR3, ADAM10, ADAM12, ADAM17, ADAM19, ADAM9, ADAMTS1, ADAMTS12, ADAMTS15, ADAMTS6, ADAMTSL5, ADARB1,
ADCY7, ADGRE5, ADGRF4, ADGRL4, ADI1, ADIPOR1, ADM2, ADORA2B, ADPGK, ADRA1B, AFAP1, AGFG1, AGPAT2, AGPAT3, AGPS, AHNAK2, AIFM2, AJUBA, AK2, AK4, AKAP5, AKR1C3, ALCAM, ALDH1A2, ALDH1A3,
ALDH1L2, ALDH3A2, ALDH5A1, ALG11, ALG2, AMIGO2, AMZ1, AMZ2, ANGPTL4, ANK3, ANKLE2, ANKRD1, ANKRD44, ANKRD50, ANOS1, ANTXR1, ANXA1, ANXA10, ANXA4, ANXA5, ANXA6, ANXA7, AOPEP, AP1G2, AP1M2,
AP1S3, AP2B1, AP3S1, AP4E1, APBB2, APCDD1L, APIP, APLP1, APOD, APOL2, ARAP2, ARAP3, ARCN1, ARF4, ARHGAP10, ARHGAP29, ARHGAP9, ARHGDIB, ARHGEF10, ARHGEF18, ARHGEF26, ARHGEF28, ARHGEF3, ARHGEF7, ARL2BP,
ARMC10, ARMC9, ARNT2, ARPC2, ARPC4-TTLL3, ARRDC4, ARSG, ARSK, ART4, ASAP2, ASCC3, ASPN, ASS1, ATG10, ATG13, ATMIN, ATOSA, ATOSB, ATP10D, ATP11B, ATP13A2, ATP13A3, ATP1B3, ATP2A3, ATP2C1,
ATP5F1B, ATP6AP2, ATP6V0A1, ATP6V1D, ATXN1, ATXN10, B3GALT2, B3GNT2, B3GNT5, B4GALNT1, B4GALT1, B4GALT7, BAIAP2L1, BAMBI, BASP1, BCKDHB, BCL2L13, BCOR, BDH1, BDNF, BEX2, BFAR, BGN, BHLHA15, BHLHE40,
BHLHE41, BICC1, BLOC1S2, BLTP3A, BMP4, BMS1, BNC1, BOK, BORCS7, BPGM, BPNT1, BRI3BP, BUB3, C17orf107, C19orf12, C19orf33, C1GALT1C1, C1orf122, C1orf198, C1orf53, C1S, C3, C3AR1, C5orf15, C5orf46,
C5orf63, C8orf48, CABLES1, CACNA1C, CACNA1H, CACNA2D1, CACNG6, CACNG7, CACNG8, CADM3, CALD1, CALHM5, CALM2, CALU, CAMK1D, CAP1, CAPRIN2, CAPZA1, CAPZB, CARD11, CASTOR1, CAV3, CBX6, CCDC122, CCDC152,
CCDC171, CCDC47, CCDC68, CCDC8, CCDC80, CCDC85A, CCL20, CCN2, CCNA1, CCND3, CCNYL1, CCPG1, CCT8, CD200, CD274, CD58, CDC42EP2, CDC42EP3, CDC42SE1, CDH10, CDH11, CDH2, CDH6, CDH8, CDK14,
CDK17, CDKN2B, CDPF1, CEACAM19, CECR2, CELF2, CELSR1, CEMIP2, CENPN, CERS6, CFAP251, CFAP73, CFH, CFLAR, CGREF1, CHST3, CHSY1, CITED4, CKAP4, CLCC1, CLCN5, CLDN1, CLDN14, CLIC3, CLIC4,
CLK4, CLMN, CLN5, CLSTN2, CLTA, CLTCL1, CMBL, CMC2, CMKLR2, CMTM3, CMTM4, CNN1, CNN2, CNTN1, CNTNAP3, CNTNAP3B, CNTNAP3C, COASY, COBLL1, COL11A1, COL1A2, COL3A1, COL4A1, COL4A2, COL4A4,
COL4A5, COL5A1, COL5A2, COL8A1, COL8A2, COLGALT1, COMT, COPB1, COPB2, COPG2, COPS8, CORO2A, COXFA4, CPA4, CPEB3, CPEB4, CPPED1, CPSF4L, CPT1A, CRACR2A, CREG1, CRIM1, CRK, CRLF1, CRYZ,
CSF1, CSGALNACT2, CSMD2, CSNK1A1, CSRNP1, CSRP1, CTDSPL, CTPS1, CTSH, CTSZ, CUX1, CXADR, CXCL1, CXCL10, CXCL12, CXCL6, CXCL8, CXXC1, CYB5R1, CYBRD1, CYP26B1, CYP2S1, CYP4V2, CYP7B1, CYRIA,
CYRIB, DAAM1, DAG1, DAPK1, DAW1, DCAF8L2, DCBLD1, DDAH1, DDIT4, DDR1, DDX47, DEGS1, DEMA1, DENND1B, DERA, DESI2, DGKI, DHRS3, DHRS9, DIAPH1, DIAPH3, DICER1, DIO2, DIP2B, DIS3L,
DISP2, DKK1, DLC1, DLG1, DLGAP3, DLX1, DMD, DNAH8, DNAJA2, DNAJA4, DNAJB11, DNAJB9, DNAJC1, DNAJC12, DNAJC3, DNAJC6, DNASE2, DNM1L, DOCK5, DOK1, DOK4, DOK7, DPEP2, DPP4, DPP9,
DPYSL3, DRP2, DSC3, DSE, DSG2, DTD2, DUSP12, EBF2, EBF3, EBNA1BP2, ECHDC2, EDA, EDA2R, EDEM1, EDIL3, EDN1, EEF1AKMT3, EFEMP1, EFNA5, EGF, EHBP1L1, EHHADH, EIF2AK1, EIF2AK3, EIF2AK4,
EIF2S2, EIF3J, EIF4A2, EIF4EBP2, EIF5A2, ELF3, ELOA, ELOC, ELOVL5, EMB, EMC1, EMC2, EMC7, EML2, EML4, ENAH, ENC1, ENOSF1, ENOX1, ENTPD7, EPB41L3, EPDR1, EPG5, EPHA3, EPHB6,
EPN2, EPPK1, EPRS1, EPS8, EPSTI1, ERAP2, ERCC6, ERI1, ERLEC1, ERLIN1, ERLIN2, ERLN, ERP44, ETF1, ETS2, EVI5, EXOC6B, EXT2, EZR, F2RL1, F3, FAH, FAM111A, FAM120A, FAM120AOS,
FAM120B, FAM177A1, FAM20B, FAM3C, FAM8A1, FAN1, FASN, FAT1, FAT4, FBLIM1, FBLN2, FBLN5, FBN1, FBN2, FBXL13, FBXL18, FBXO32, FBXO9, FDXR, FECH, FER1L6, FERMT2, FGD4, FGD6, FGF13,
FGF18, FGL2, FHL2, FIBIN, FILIP1L, FKBP11, FKBP1B, FKBP5, FLNB, FMNL3, FMO4, FNBP1, FNDC3B, FOXG1, FOXN3, FOXO3, FOXS1, FRMD5, FRMD6, FRMPD4, FRS2, FSTL1, FSTL3, FUCA1, FUT8,
FZD6, FZD8, G3BP1, GAB3, GABBR2, GABRE, GADD45A, GADD45B, GAL3ST3, GALC, GALNT10, GALNT2, GALNT9, GAN, GAREM1, GARS1, GATA4, GATA6, GATAD1, GATC, GBGT1, GBP1, GCNT1, GDF6, GFI1,
GFPT1, GGCX, GHITM, GJA1, GK5, GLG1, GLIPR1, GLIPR2, GLIS2, GLMN, GLRB, GLRX, GLT8D1, GLTP, GNPTAB, GOLGA3, GOLIM4, GOLM1, GPAT2, GPC4, GPN3, GPNMB, GPR107, GPR137B, GPR158,
GPR65, GPRC5A, GPRC5B, GPX7, GRAMD2B, GREB1, GRIA3, GRIK5, GRIN2D, GSAP, GSKIP, GSTM1, GSTM4, GSTT2B, GTF2H5, GUCY1A2, GULP1, H3-3B, H3-7, HACD1, HAND2, HAPLN1, HAUS4, HAX1, HCAR2,
HEATR5A, HEG1, HELZ, HENMT1, HEPH, HERPUD1, HFE, HHAT, HHIP, HIC1, HIF1AN, HIF3A, HIGD1A, HIPK1, HIVEP1, HLA-DOB, HLCS, HMGN4, HOMER2, HOOK2, HOXD8, HOXD9, HPS5, HRCT1, HSP90B1,
HSPA5, HSPB7, HSPB8, HSPD1, HTR3B, HYOU1, IARS1, ICAM1, IDE, IDS, IFFO2, IFI44, IFNAR1, IFNAR2, IFNGR2, IFT46, IFTAP, IGF1R, IGF2, IGFBP3, IGFBP7, IKBIP, IKZF2, IL10RB, IL1A,
IL1B, IL1RAP, IL6, INSIG2, INVS, IRAK3, IRGQ, IRS2, ISG20L2, ISOC1, ITGA11, ITGA2, ITGA4, ITGA9, ITGAV, ITGB3, ITGB5, ITGB6, ITGB8, ITIH3, ITM2A, ITM2B, ITSN1, JADE1, JADE2,
JAG1, JDP2, JKAMP, JPT2, KBTBD11, KBTBD8, KCNAB1, KCNH5, KCNK6, KCNQ5, KCNS1, KCNT2, KCTD11, KCTD16, KCTD20, KDELR1, KDELR2, KDELR3, KDM1B, KDM4C, KIAA0319L, KIAA1191, KIF21A, KIF26B, KIRREL1,
KLF5, KLHL26, KLHL4, KLRF1, KPNA6, KRABD1, KRT18, KRT7, KRT8, KRT81, KRT86, KSR1, LACC1, LACTB, LAMA2, LAMA4, LAMC2, LAMP2, LAMP3, LANCL2, LAPTM4B, LARGE1, LARP4, LARP4B, LASP1,
LATS2, LDHA, LEPROT, LFNG, LGALS8, LGMN, LGR4, LHFPL2, LHPP, LIMA1, LIMS1, LIN28A, LIPH, LITAF, LMAN2L, LMCD1, LMO3, LMO7, LMTK2, LNPEP, LNX1, LOC102724428, LOX, LOXL3, LPCAT2,
LPXN, LRP10, LRP12, LRP5, LRP6, LRRC15, LRRC38, LRRC59, LRRFIP1, LSM11, LTBP3, LUZP1, LYPD1, MAB21L1, MAML2, MAN2A1, MAOA, MAP1B, MAP1LC3B, MAP2K1, MAP2K4, MAP3K7CL, MAP4K3, MAP6, MAPDA,
MAPK9, MAPRE2, MAPRE3, MARCHF10, MARCHF4, MARCKS, MATN2, MBOAT2, MBTPS1, MBTPS2, MCC, MCFD2, MCL1, MCUB, MDFI, MDM2, MEDAG, MEF2A, MEGF6, MESD, MEST, METTL2A, MFAP2, MFAP3, MFAP3L,
MFAP4, MFAP5, MFSD1, MGAM, MGARP, MGAT4B, MICAL2, MICAL3, MICB, MIDEAS, MINDY2, MLEC, MLLT11, MMP14, MMP19, MMP2, MN1, MOB3B, MOGAT2, MOK, MORF4L2, MPP4, MPPE1, MPZL1, MRC2,
MRPL3, MRPL37, MRPL52, MRPS14, MRTFA, MSRB3, MT1E, MT1X, MTDH, MTHFD1L, MTHFD2, MTMR9, MTX2, MXD1, MXI1, MXRA7, MYADM, MYH1, MYH10, MYH13, MYH16, MYH2, MYH4, MYH8, MYL12A,
MYL12B, MYL9, MYO18B, MYOT, MYRF, MYT1, NAAA, NAALADL2, NANOS1, NANS, NAP1L3, NAV1, NAV2, NBPF10, NBPF3, NCAM2, NCEH1, NCOA3, NCOA4, NCOR2, NCR3LG1, NCSTN, NDUFAF1, NDUFB5, NDUFC2,
NEBL, NECAP1, NEDD9, NEGR1, NEK11, NEK6, NEK7, NEK9, NEMP2, NF2, NFATC3, NFE2L2, NFIA, NFIB, NFIX, NFKBIZ, NGF, NGLY1, NHSL1, NIPA1, NIPAL1, NIPAL2, NIT2, NKAIN2, NLGN4X,
NLRX1, NOTCH2, NOTCH2NLB, NOX4, NPIPA8, NPPB, NPRL2, NPTX2, NPTXR, NQO2, NR3C1, NRCAM, NRP2, NRXN3, NSG1, NSUN6, NT5C1B-RDH14, NT5DC1, NUAK1, NUBPL, NYNRIN, OAT, OCIAD2, OCRL, OGFRL1,
OPHN1, OPTN, OR2W3, OSBPL11, OSBPL3, OSGIN2, OSTC, OSTM1, OTULINL, OVCH2, OXCT1, OXTR, P2RX5, P4HA1, P4HA3, PABPC4, PACS1, PADI2, PALLD, PAPPA, PAPSS2, PARD3B, PARVA, PATJ, PAWR,
PBX3, PCBD2, PCDH10, PCDH9, PCDHA4, PCED1B, PCGF5, PCK2, PCSK6, PDCD1LG2, PDE10A, PDE12, PDE4DIP, PDGFC, PDGFRA, PDIA3, PDIA6, PDLIM3, PDLIM5, PDPN, PEA15, PEAK1, PEG10, PELI1, PELO,
PER1, PERP, PEX19, PEX2, PEX3, PGM2, PGM3, PGRMC1, PGRMC2, PHF10, PHKB, PHLDB2, PHTF1, PHTF2, PI4K2A, PICALM, PIEZO2, PIGV, PIK3C2A, PIP4K2C, PIP5K1A, PITX2, PIWIL2, PKP2, PLA2G4A,
PLA2G4F, PLA2R1, PLAA, PLAAT3, PLAAT5, PLAGL1, PLAT, PLEK2, PLEKHA1, PLEKHA2, PLEKHG3, PLIN4, PLK2, PLK3, PLOD2, PLP1, PLP2, PLPP4, PLPP6, PLS1, PLS3, PLSCR3, PLSCR4, PLXDC2, PLXNA2,
PLXNB2, PLXNC1, PMEPA1, PMP22, PNKD, PNMA2, PNPT1, POFUT1, POGLUT1, POLD4, POLR1B, POLR3G, POMK, POMT2, PON2, POSTN, POTEF, PPCDC, PPFIBP2, PPHLN1, PPP1R13L, PPP1R14A, PPP1R3C, PPP3CA, PPP3CC,
PPP4R4, PRAG1, PRDX1, PRDX3, PRDX4, PRDX5, PRICKLE1, PRICKLE2, PRKCA, PRMT3, PRNP, PROSER2, PRR15, PRR5L, PRRG1, PRSS23, PRUNE2, PRXL2C, PSAT1, PSD3, PSD4, PSMA3, PSMD10, PSMD13, PSMG1,
PSPH, PSTPIP2, PTGES2, PTGFRN, PTGIS, PTGS1, PTGS2, PTPDC1, PTPN1, PTPN14, PTPN20, PTPRB, PTPRJ, PTPRK, PTPRU, PTTG1IP, PTX3, PVR, PXDC1, PYCR1, PYGL, PYROXD1, PYROXD2, QNG1, QTGAL,
RAB11FIP1, RAB18, RAB22A, RAB27A, RAB30, RAB3GAP1, RAB3IP, RABGGTB, RAC2, RAD23B, RANBP6, RARA, RARRES1, RASA2, RASSF7, RBM18, RBM3, RBM47, RBMS1, RBMS3, RBP5, RCAN2, RDH10, RDH14, RECK,
RETSAT, REXO4, RFLNA, RFT1, RFTN1, RGPD1, RGS11, RGS4, RHBDF2, RHOA, RHOBTB3, RHPN2, RIC1, RIMS1, RIOX1, RNASEH2A, RNASEL, RNASET2, RND3, RNF103, RNF121, RNF13, RNF150, RNF170, RNF207,
RNF222, RNF4, RNPEP, RORA, RPL22L1, RPL4, RPL9, RPN1, RPP25, RPRD1A, RPRD1B, RPS27A, RPS6KA2, RPSA2, RRAS, RRN3, RSPH3, RSPRY1, RSU1, RTCA, RTN3, RUNX1, RWDD2A, RWDD2B, SACK1G,
SBDS, SC5D, SCAMP5, SCAND3, SCARB1, SCD5, SCG2, SCGB1D1, SCN3A, SCNN1A, SCO2, SCPEP1, SDHC, SEC11C, SEC14L1, SEC14L2, SEC22C, SEC23B, SEC24D, SEC31A, SEC61A1, SEC61B, SEL1L, SEL1L3, SELENOK,
SELENOS, SELENOT, SEMA3C, SEMA3D, SEMA4F, SEPTIN6, SERAC1, SERINC5, SERP1, SERPINE1, SERPINE2, SERPINF1, SETD7, SEZ6L2, SFRP4, SFT2D1, SGCE, SGK1, SGMS1, SGMS2, SGPP1, SH2D4A, SH3PXD2A, SHC3, SHOX2,
SHTN1, SIDT2, SIGLEC8, SIL1, SIM2, SIPA1L1, SIRAL2, SIRPA, SKIL, SLC11A2, SLC12A2, SLC15A4, SLC16A3, SLC16A4, SLC16A9, SLC17A5, SLC19A2, SLC1A3, SLC1A5, SLC20A2, SLC22A23, SLC22A3, SLC22A5, SLC24A3, SLC25A21,
SLC25A23, SLC25A37, SLC25A4, SLC26A2, SLC2A1, SLC2A14, SLC30A4, SLC31A1, SLC33A1, SLC35D1, SLC35F3, SLC35G2, SLC38A1, SLC38A3, SLC39A11, SLC39A14, SLC39A6, SLC3A2, SLC44A1, SLC46A3, SLC4A1AP, SLC60A2, SLC67A2, SLC6A12, SLC71A2,
SLC7A1, SLC7A2, SLC7A5, SLC7A6, SLC9D1, SLFNL1, SLIT2, SLIT3, SLTM, SLX9, SMAD2, SMAD7, SMARCA2, SMIM13, SMIM29, SMURF1, SNAI1, SNAP23, SNX25, SNX7, SON, SORT1, SOWAHC, SOX17, SOX2,
SP100, SP140L, SPANXN3, SPARC, SPART, SPATS2, SPCS1, SPDL1, SPECC1, SPHK1, SPINT2, SPIRE1, SPOCK1, SPRING1, SPRY1, SPTAN1, SPTBN1, SPTY2D1, SQOR, SRD5A3, SRFBP1, SRGN, SRPRB, SRPX2, SS18,
SSC5D, SSH1, SSH2, SSR1, SSR3, ST20-MTHFS, ST3GAL5, ST6GAL2, STAMBP, STARD13, STARD4, STAT3, STC2, STIM1, STK38, STK38L, STMP1, STOML1, STT3B, STX11, STXBP2, STXBP6, SUGCT, SULF1, SULT1B1,
SULT1E1, SUMF1, SUMF2, SUSD1, SUSD6, SVEP1, SVIP, SWAP70, SYNGR2, SYNPO, SYNPO2, SYT14, TAF13, TAGLN, TAGLN2, TANC2, TAX1BP3, TBC1D12, TBC1D2B, TBC1D3E, TBC1D8B, TBL1XR1, TBX15, TBX18, TBX20,
TCAF1, TCF7L2, TCTA, TDRD7, TENM2, TES, TEX2, TFAP2A, TFAP2C, TFEB, TFPI2, TFRC, TGFB1, TGFB2, TGFBI, TGFBR2, TGM2, TGOLN2, THBS1, THEM4, THG1L, THNSL2, THOC3, THUMPD2, TIAM1,
TIGAR, TIMM17A, TIMMDC1, TIPARP, TIPE3, TK2, TLR3, TLR4, TM2D1, TM2D2, TM6SF1, TM7SF3, TMBIM6, TMCO1, TMED10, TMED4, TMED7, TMEM14B, TMEM156, TMEM164, TMEM165, TMEM171, TMEM178A, TMEM178B, TMEM237,
TMEM268, TMEM44, TMEM45A, TMEM50A, TMEM59, TMEM87B, TMPRSS4, TMTC1, TMTC4, TNF, TNFAIP6, TNFRSF10B, TNFRSF10D, TNFRSF11B, TNFRSF12A, TNFRSF21, TNIK, TNRC6B, TNS1, TOB1, TOR1AIP2, TOR1B, TP53, TPBG, TPK1,
TPM1, TRAM2, TRANK1, TRAPPC10, TRAPPC8, TRIM22, TRIM43B, TRIM56, TRIM58, TRIM61, TRIM62, TRIO, TRIP4, TRPC4, TRPM3, TRPM4, TSC22D3, TSPAN13, TSPAN14, TSPAN3, TSPAN31, TSPAN33, TSPAN8, TSPYL1, TTC19,
TTC5, TTC7A, TTF2, TTLL12, TTYH2, TUBA1C, TUFT1, TULP4, TXNIP, TXNRD1, TYRO3, UAP1, UBASH3B, UBE2A, UBE2G2, UBE2H, UBE2J1, UBE3C, UBXN2A, UBXN2B, UCHL3, UCK2, UGCG, UGGT1, UGT2A1,
ULBP2, ULK4, UNC13B, UNC13D, UNC5B, UNC5C, UNKL, URB1, UROS, USB1, USP48, UXS1, VANGL1, VANGL2, VAPB, VASP, VCAN, VDAC1, VDAC2, VDAC3, VDR, VEPH1, VEZT, VIPR1, VMP1,
VOPP1, VSIG10L, VSTM2L, WARS1, WASF3, WBP1L, WDCP, WDR1, WDR41, WNK4, WNT2B, WSB2, WT1, WWC2, XBP1, XXYLT1, YARS1, YARS2, YES1, YIPF5, YRDC, YTHDC2, YWHAB, YWHAZ, ZBTB16,
ZBTB24, ZBTB38, ZBTB47, ZC3H8, ZC3HAV1, ZDHHC17, ZDHHC9, ZFAND5, ZFHX4, ZFP36L1, ZFPM2, ZFX, ZFY, ZG16B, ZHX1, ZMAT3, ZNF106, ZNF121, ZNF175, ZNF185, ZNF215, ZNF266, ZNF268, ZNF274, ZNF426,
ZNF429, ZNF548, ZNF561, ZNF609, ZNF641, ZNF69, ZNF703, ZNF721, ZNF75A, ZNF772, ZNF841, ZNF850, ZNFX1, ZNG1A, ZNHIT6, ZXDB, ZYX

Down-regulated or lower (1602):
A2M, AADAC, ABCA3, ABCC1, ABCC4, ABCC9, ABCG2, ABHD12, ABI3, ABLIM1, ABLIM3, ACACA, ACAN, ACD, ACE, ACER2, ACKR3, ACR, ACSL5, ACSS1, ACTG2, ACVRL1, ADAM11, ADAM23, ADAM33

Set: GSE233679 5 V 3 NICOTINAMIDE HUMAN
Study: GSE233679
